# CCT5

Organism: Homo sapiens
Source: CM4AI KOLF21J CRISPRi Gene Perturbation Atlas, Harmonizome

Up-regulated genes (257):
TMEM225B, ZNF337, LOC124903233, TXLNB, THSD1, KLRF1, MRPS28, LEFTY2, LRRC56, GATA3, ZFR2, ZFP2, GALNT9, ACP2, MYO1E, TGM6, FMO2, WDR70, TCF21, CLRN1, NLRP9, MAVS, CHIT1, TTC9B, ADGRV1,
FOXR1, PLN, MPZL3, FREM2, KIAA2012, NDUFB9, ITIH4, VPREB3, HAMP, OR2A42, CUZD1, FOSL1, THAP12, MTLN, GDPGP1, PPP1R3C, P2RY11, TNFSF13, SMIM47, BCO1, SNTG2, ATG14, CNTD1, COG5, RSPO3,
CCDC27, CPT1B, CDH17, ARHGAP4, VN1R1, SLC16A8, ZNF669, YOD1, SRRM3, TRIM58, CDHR5, APOBEC3H, TMED6, CFAP107, ABCD1, KIF5B, S100A3, ZNF324B, ATAD1, USP26, TMEM236, AQP7, BIN2, MS4A18, FGF22,
IL1A, TM4SF19, CYP27B1, NOS2, INHBB, PECAM1, ADRB2, OR2A1, FNDC8, UBE2U, TMPRSS11A, RSPH1, PLB1, CLIP2, ACTR3C, TNC, FAM240C, TMEM238L, SLC25A18, C2CD4A, HKDC1, STX11, TAFA4, AGBL4, TFEB,
TEX38, PTPRB, TOP6BL, DCST1, TRIM13, IRF8, RNASE1, PDZD9, COX8C, RBFOX1, IFNK, NCEH1, KLK7, SYCE2, PHACTR1, PLAC1, PCDHA3, WNT2, PHF13, TMEM217, C11orf16, BASP1, PCDH12, CFAP54, WFDC8,
GSC, SSR2, CPN2, ING2, ZNF431, CIST1, SETBP1, CGREF1, LOC114841035, OR52E4, SLC30A10, CASP4, HRH1, SGK1, CNR1, SLCO2B1, GMFG, ELOVL3, ISG15, MS4A12, RABAC1, XPNPEP2, NPC1L1, PPP1R1C, GC,
CACNA1S, RIC8B, M6PR, SHC2, RNF133, LOC124900192, SULT1A3, PRPH, GDPD3, SCRN2, CDC26, TRIM22, MISP, LYG2, FCRL5, CYP3A4, TUBA4B, NIBAN3, POU2AF1, A3GALT2, UBXN10, DDOST, RAB27A, FAM184B, DUOX1,
P2RY2, NIM1K, SPMIP2, FAM151A, LAX1, IMPG1, CTF1, ALKAL1, CFAP141, TRIM77, MICAL2, TNFSF4, SOWAHB, CD22, SCIN, CLEC5A, CDKN2AIP, VCF1, NHLH1, LRRC32, C2orf80, PREX2, CLIC5, LRRK2, ZNF225,
RHCE, PLA2G2C, ZNF70, C1QL2, CNTN2, GBX2, TRIM50, PTGES3L, DUSP2, HBG1, PCDHB11, RHO, DYNLT5, CA7, C11orf87, RXFP3, KLHL35, FDXACB1, IRF7, EVPL, INSYN1, CHST12, STXBP6, IL17B, C2CD4D,
GATA5, SUSD1, MAP3K14, PIGP, OR2A14, KCNJ13, GREP1, PHACTR3, PSMC3IP, PTPN11, ERVV-2, ANKRD53, TRPV1, CHRNA10, RPL26L1, C22orf42, KLB, CLDN2, PHACTR2, CA1, CYTIP, SPMIP9, ANK3, TAF9B, TAS2R19,
IAPP, NLRC4, LMOD2, SLC27A3, GRM2, TBC1D3L, MUSK
